Crizotinib Dmso Sw480 Cells GSE93124 1
Homo sapiens, Enrichr library RNAseq Automatic GEO Signatures Human

Study: GSE93124
Set type: genes differentially expressed between conditions of a GEO RNA-seq study

Up-regulated or higher (250):
FTH1, CREBRF, ICAM1, COBL, PLCD3, RAP1GAP, MFGE8, DPP7, DCLK1, KLHL21, F2RL1, H2AC6, PPP1R15A, TIE1, WDR81, HMGXB3, NATD1, ITGA2, KLF6, PDE2A, KLHL5, ITPR3, APOE, LMNA, RANBP10,
H2BC12L, SH2D5, RAB17, KLF5, IL2RG, AKAP12, SUPT5H, ARRDC2, SNX9, FTL, AHNAK2, FKBP1A, S100A6, CLCN7, KIAA0040, ADGRE2, CAPG, ANXA1, AFAP1L1, IFRD1, H2BC21, GPX4, RELB, NOMO1, PLD6,
NFKB2, H4C8, DOCK9, DUSP5, ATG2A, JAG1, CD59, COL5A3, NEU1, DDN, PLEKHM1, PHLDB1, S100A3, SLC30A3, PHC2, CD9, IRAK1, CST1, RBP1, LSS, ZFP36L1, PINK1, PAQR3, PRXL2A, VPS18,
MAP7D2, CD63, NSMF, EIF4EBP1, CITED2, HLA-C, SACK1G, TRIB1, STX3, PEA15, TPRG1L, LGALS3, MGME1, ASPNAT, VASP, ACSL5, HDAC5, MFSD11, PLEKHA6, ERBB3, BCL9L, RENBP, SQSTM1, USP36, GGH,
GRINA, CEP72, FERMT1, MPZL2, RASGRP3, PLK2, SERPINE2, TXNIP, DDR1, PELI2, S100A13, HNRNPF, PROX1, GABARAPL1, BACE2, SNPH, RAB7A, WDR45, ARHGEF1, SLC1A5, STAMBPL1, WASHC2A, SERPINE1, PRDX5, S100A16,
TRIM29, EEF1A2, DBI, CTSB, GULP1, TPP2, F13A1, CTSA, MCOLN3, SPATA13, H2BC12, SCUBE3, IRF6, PIM3, EMP3, STK10, TLNRD1, CDKN2B, DNTTIP1, SCN5A, TSPAN5, IRS2, DKK1, TNS1, COQ8A,
AP1S2, SLCO2B1, ETV5, EMP1, OPTN, REG3A, STING1, FCER1G, RRAGD, NANOS1, MAFF, MISP, GNPDA1, NR4A1, GPAT3, NGFR, WASHC2C, MVD, MOSPD1, MYC, GPRC5A, LTB, ELOVL6, ACSL1, RAB3IL1,
ZFAND5, BHLHE40, KLHL24, MYO1E, SYK, HMGCS1, ATP6V1C2, KIAA1671, TMX4, PPP1R18, GRN, CLIP2, PRDM1, MAP1LC3B, ANXA4, EPHA4, VAT1, DPYSL2, TRPV2, MVP, TM4SF19, GJB3, NCR3LG1, L1CAM, DIO3,
PMAIP1, LAMB3, SLC12A2, TSPAN8, MYO15B, SLC16A6, CYB5B, PLEC, PTP4A3, FNIP1, STT3B, NPC1, SCML1, PLAAT3, CHMP1B, PGPEP1, TUBA1A, ZNF114, SACK1H, ITGB4, FRMD4A, PDP2, LSR, FASN, RRAGC,
PERP, IER2, ABHD2, ELOB, B2M, RDH10, SLC2A6, MGAT4B, CDCP1, H2BC5, TMC6, SRC, EPG5, LPIN1, MGLL, ARHGEF28, PLEK, PPARD, IL32, FRMD5, EEPD1, IFIT3, SLC43A1, KIZ, H1-0

Down-regulated or lower (250):
PSMD11, ENO1, MTSS1, BMP4, MPP7, DBN1, EIF4A1, AXIN2, TGM2, FOSL2, NDUFA12, GAPDH, SLC1A3, RASL10B, TSPAN9, RHOU, KCNMA1, SMAD3, ZNF185, PFN2, MYL9, COX20, SLC7A5, CEMIP2, CLU,
HMGN2, CCDC3, HOXA1, HEG1, TDG, ME1, KRT6A, SMARCE1, CCDC86, HNRNPA1, HSPA5, HSP90B1, PSMC1, TGFBI, THBS1, CHI3L1, HOXA10-HOXA9, NEBL, EXT1, DAG1, HSPA8, PSMB6, DNAAF4, SLC2A1, FKBP5,
CLPTM1L, LZTS1, NCALD, SMARCD1, SLC6A6, KRT19, APCDD1, PHGDH, LTBP1, TYMS, PODXL, FNBP1L, CS, ADGRG2, NPM1, RGS9, GYG2, SH3BP4, HAX1, LIN28A, PRSS23, KRT81, SFPQ, LMNB1, FKBP14,
ATF4, TMEM106C, DTX4, POGLUT3, LDHB, ACKR3, TMED10, SLC16A1, PHLDB2, TNNT2, MYL12B, HSP90AB1, WNT5A, MSH6, NRP2, TNS3, KRT5, ZNF385C, ILF2, PDLIM1, EDN3, XRCC5, TIAM1, SUSD4, IRAG1,
CKAP4, PSMA1, PSMB2, CTSZ, RMI2, LOXL2, TKT, EDARADD, PIGU, DPYSL5, CEMIP, CALD1, CHST15, CEP78, EMX2, APP, ALPL, SEPTIN9, ALDH2, PMP22, RP11-641D5.1, FOXN3, COPG2, RRM1, DCAF6,
BMP7, PRCP, AMOTL2, CDC42EP3, MAPT, RCN1, CHAF1B, PSMC2, FAM171B, GPC4, ATF7IP2, PDGFRB, TWSG1, WLS, FAM111B, MLLT11, CDKN1A, HNRNPD, HNRNPC, ANP32A, HSDL2, KRT18, STIP1, LRP11, ASNS,
GNAS, NFE2L3, SCARA3, HSPD1, PAM, TNNC1, LRIG1, ID2, IFITM3, MYBPH, SLC7A8, BTG4, LDHA, CCT5, CTDSPL, SLC7A7, DLD, FKBP3, PLEKHA8, PRKCA, HSD17B4, PIP5K1B, HSP90AA1, CHST14, SLC25A24,
NQO1, HNRNPU, PKP2, ETV3, NTM, PDIA4, EIF4G2, DLG1, HUNK, CXCL14, NELL2, RPL41, SLC2A3, RRM2, APBB2, PPP2R1B, FOXQ1, CEBPD, PKM, SLC1A4, NUAK1, FHOD3, KRT23, MPP1, TUBB,
PSMC3, MARS1, GPX8, SULT1A1, ANXA2, PSMC6, APLP2, COL18A1, EFHD2, ISM1, RHOB, PSAT1, FOS, CRIM1, FRMD4B, CCND3, LOXL4, TNFRSF19, GLI2, RNASE1, PKP4, RRBP1, KRT8, RAB31, COTL1,
CADM1, ATP11C, CALM1, GTF2I, PNRC2, KCNJ8, ROR1, FGF19, MIR1915HG, CTNNA1, TUBA1B, FAM131B, ENC1, C1QBP, MTHFD2, TPD52L1, CRABP2, CA12, PALS1, TEAD2, VCP, PPME1, FMOD, SKP2, DAB2
